# Th17 Mitochondrial Oxidative Phosphorylation GSE115282 1

Organism: Mus musculus
Source: Enrichr library RNAseq Automatic GEO Signatures Mouse
Set type: genes differentially expressed between conditions of a GEO RNA-seq study

Up-regulated or higher (250):
0610030E20Rik, 9930111J21Rik2, A330044P14RIK, AC132444.6, AC182748.3, Acot2, Actn1, Acvr2a, Add3, Aff1, Agap1, Akr1c18, Aldh1l2, Angptl6, Ank, Antxr2, Anxa3, Apol9a, Aqp9, Arhgap25, Arhgap27, Arhgef3, Armc7, Arsb, Ash1l,
Ate1, Atf5, Atm, Atp1a2, Atp1b1, Atp1b3, Atp8b4, Atp9a, Atxn1, Avil, B2m, Bach1, Bach2, Bbc3, Bcl11b, Bclaf3, Bin1, Blcap, C9orf72, Casp7, Cd274, Cd69, Cd96, Cebpb, Cebpg,
Cflar, Chac1, Chchd2l2, Clcn4, Cox6a2, Cr1l, Crebl2, Crebrf, Csprs, Cth, Cux1, Cxcr6, Cyb5r1, Ddi2, Ddit3, Dnajc6, Dstyk, Eef1b2, Endod1, Epc1, Epg5, Etv3, Ezh1, Fam13b, Fam168b,
Fam20a, Fbxl12, Fgd4, Fgf2, Fndc3a, Foxp1, Galnt10, Glce, Gm10275, GM10722, GM10800, GM10801, Gm13722, Gm15500, Gm17131, Gm17132, GM21750, Gm21769, Gm37102, Gm37515, Gm38356, Gm42669, Gm42718, Gm42785, Gm42927,
Gm43540, Gm44578, Gm45038, Gm45105, Gns, Gse1, Hectd2, Herpud1, Ier5, Igfbp4, Inka2, Ipcef1, Itpr2, Kdm7a, Klf2, Klf3, Klf7, Klhl42, Kmt2a, Kmt2c, L3mbtl3, Lbh, Lhx6, Lmo4, Lratd2,
Lrrc24, Map4k3, Map4k4, Mdn1, Med13l, Mgat5, Mib2, Mycbp2, Myo6, Nacc2, Ncoa2, Nedd9, Nfe2l1, Niban1, Nphs1, Nr1d2, Nr3c1, Pag1, Parn, Pdrg1, Pign, Pitpnm2, Pkib, Plekha1, Pnpla7,
Ppm1h, Prdm11, Mbp, Prkca, Pkd1, Prr5l, Rack1, Rasa3, Rbm18, Rc3h2, Rhbdd1, Rnf114, Rnf149, Rpl13a, Rpl17, Rpl23, Rpl30, Rpl32, Rpl34, Rpl35a, Rpl5, Rps12-ps3, Rps13, Rps14, Rps15a,
Rps16, Rps18, Rps19, Rps20, Rps21, Rps23, Rps23-ps1, Rps24, Rps27, Rps3, Rps4x, Rps5, Rps6, Rps7, Rrm2b, S1pr1, Sbk1, Septin6, Sesn2, Sfxn3, Sgpl1, Slc1a4, Slc30a1, Slc39a11, Slc3a2,
Slc6a9, Slc7a3, Slc9a9, Slfn1, Smad7, Smpdl3a, Snrk, Soat2, Sp110, Spry1, Spsb1, St8sia1, St8sia6, Stard5, Susd6, Syp, Tacc1, Tbc1d4, Tbck, Tcp11l2, Tgfbr1, Tgfbr2, Thbs1, Tmc6, Tmcc3,
Tmem72, Tpt1, Trib2, Trib3, Trmt1, Try5, Tsc22d2, Tsc22d3, Ttc28, Ttc39b, Tubb3, Twsg1, Use1, Uvssa, Vipr1, Vrk3, Vsir, Zbtb10, Zbtb20, Zbtb37, Zcwpw1, Zfp275, Zfp317, Zfp488, Zfp827

Down-regulated or lower (250):
Cysltr1, Ly6e, Abca1, Kpna2, Espl1, Melk, Serpinb1a, Sema6d, H2ac12, Stx11, Tpi1, H3c1, H2bc8, H3c4, H2ac8, Tuba1a, Prc1, Ccnf, Acsl3, Fbxo5, H4c4, H1f4, H4c6, H2bc6, Fam111a,
Knstrn, Ndrg2, Apobec3, Il17a, Timp1, Gja5, H1f5, Kif20a, H3c3, Pttg1, Sdcbp2, Bub1b, Upp1, H3c11, Jund, Kif11, S100a10, Bub1, Anxa2, Pdpn, H2bc3, Prr11, H4c14, Lgals1, Ccr4,
Armcx6, Vcl, H4c16, Hmmr, Mybl2, Acat2, H2bc26, H2ac19, Tspan6, Kif4, Itga3, Jcad, Arhgap11a, Gas2l3, Nek2, H3c6, H2ac18, H3c8, Map3k20, H3c7, Ska3, H4c11, H2bc18, H2ac4, Arhgap21,
H2ac22, Parpbp, Ltb4r1, H2ac25, Crem, Slc2a1, H2bc9, H2bc7, Akap12, H2bc24, Spag5, Mki67, Tube1, Gbp2, Tnfrsf4, Marcksl1, Fads1, Cul7, Tubb6, E2f2, Sapcd2, Polq, Scd2, Aurkb, Sdc4,
Ncapg, Tnfrsf18, H1f2, Vwa1, H2bc4, Zbtb32, Fabp5, Satb1, Crabp2, H1f0, Lgr4, Depdc1b, H4c18, Cit, Cdk1, Nuf2, Fads2, Dgat1, Cdca8, Tjp2, Pgam1, H3c15, Tuba1c, Kcnk5, Gem,
Ticrr, St6galnac6, H2ac20, Nusap1, Knl1, H2ac10, Arhgap19, Ccr6, Dlgap5, Elovl6, Cenpf, Pif1, Higd1a, Cks1b, Fzr1, Top2a, H2ac23, H3c2, H1f1, Cdca3, Anxa4, Trip13, Tnfrsf9, Slc25a1, Kif22,
Cenpe, Pmvk, H4c12, Cdca5, Tacc3, Kif14, Pgm2, Avpi1, Selenoh, P2ry10, Lif, Ect2, H2bc13, H3c10, H2bc11, Sgo1, H2ac7, Cdc25c, H4c8, Reep4, Kif18b, H2bc15, Kif23, Ckap2, Bnip3,
Stard4, Gtse1, Mastl, Shcbp1, H3c13, Ctla4, Plk1, Il17f, H2ax, Cep55, Slc16a3, Birc5, Myb, H2bc27, H2ac11, Aurka, Hmgb2, Sema6b, Gcat, Sgo2a, Troap, H4c2, Scd1, Mis18bp1, Trav9n-4,
Sdf2l1, Aspm, Rilpl2, Ncaph, H2ac13, E2f8, H2ac15, Anln, Fosl2, Kif2c, Tpx2, Cip2a, Pimreg, Maged2, Spc24, H2ac6, Lamc1, Dbi, Ifngr1, Pclaf, Plk4, Kif20b, Fdps, Ccnb2, H2bc12,
Pcx, Cdc25b, Kifc1, Ldlr, Cenpa, Slc2a3, H2-Ab1, Tpm4, Ly6a, Gm13237, Iqgap3, Kif15, Gstt2, Tk1, Ube2c, Ccnb1, Ckap2l, Ccna2, Nfil3, H1f3, H2bc14, Cdc20, Mboat2, H4c3, HIST1H2AP

Study: GSE115282
